Fedratinib (hydrochloride hydrate)_SW48
Homo sapiens, Harmonizome dataset Tahoe Therapeutics Tahoe 100M Perturbation Atlas

Fedratinib (hydrochloride hydrate) perturbation in SW48 cell line (Tahoe Therapeutics)

Set type: drug perturbation
Association: gene-drug perturbation associations by differential expression of gene following drug perturbation
Measurement: gene expression by RNA-seq

Increased expression (100):
- AREG (amphiregulin)
- HSP90AB1 (heat shock protein 90 alpha family class B member 1)
- ANXA1 (annexin A1)
- LMO7 (LIM domain 7)
- PABPC1 (poly(A) binding protein cytoplasmic 1)
- P4HA1 (prolyl 4-hydroxylase subunit alpha 1)
- LDHA (lactate dehydrogenase A)
- TXNRD1 (thioredoxin reductase 1)
- CD36 (CD36 molecule (CD36 blood group))
- GOLGA4 (golgin A4)
- EEF2 (eukaryotic translation elongation factor 2)
- GAPDH (glyceraldehyde-3-phosphate dehydrogenase)
- PHLDA1 (pleckstrin homology like domain family A member 1)
- KMT2C (lysine methyltransferase 2C)
- ACTG1 (actin gamma 1)
- ITPRID2 (ITPR interacting domain containing 2)
- DSCAM (DS cell adhesion molecule)
- PPP2R2A (protein phosphatase 2 regulatory subunit Balpha)
- TOP1 (DNA topoisomerase I)
- HSP90B1 (heat shock protein 90 beta family member 1)
- MARK3 (microtubule affinity regulating kinase 3)
- SERPINB1 (serpin family B member 1)
- DSPP (dentin sialophosphoprotein)
- EEF1A1 (eukaryotic translation elongation factor 1 alpha 1)
- ERO1A (endoplasmic reticulum oxidoreductase 1 alpha)
- CLTC (clathrin heavy chain)
- FAT1 (FAT atypical cadherin 1)
- SDC4 (syndecan 4)
- ESYT2 (extended synaptotagmin 2)
- HSPA5 (heat shock protein family A (Hsp70) member 5)
- NPM1 (nucleophosmin 1)
- EREG (epiregulin)
- PUM2 (pumilio RNA binding family member 2)
- LAMC2 (laminin subunit gamma 2)
- CSDE1 (cold shock domain containing E1)
- PLAUR (plasminogen activator, urokinase receptor)
- UBA6 (ubiquitin like modifier activating enzyme 6)
- KDM6A (lysine demethylase 6A)
- RBM25 (RNA binding motif protein 25)
- RBPJ (recombination signal binding protein for immunoglobulin kappa J region)
- MGAT5 (alpha-1,6-mannosylglycoprotein 6-beta-N-acetylglucosaminyltransferase)
- EZR (ezrin)
- HNRNPA1 (heterogeneous nuclear ribonucleoprotein A1)
- ENO1 (enolase 1)
- STRN3 (striatin 3)
- NUP58 (nucleoporin 58)
- EIF1 (eukaryotic translation initiation factor 1)
- OXR1 (oxidation resistance 1)
- PCBP2 (poly(rC) binding protein 2)
- CD55 (CD55 molecule (Cromer blood group))
- PDE4B (phosphodiesterase 4B)
- PPFIBP1 (PPFIB scaffold protein 1)
- TSC22D2 (TSC22 domain family member 2)
- SLMAP (sarcolemma associated protein)
- GCLC (glutamate-cysteine ligase catalytic subunit)
- ITGA2 (integrin subunit alpha 2)
- TPM3 (tropomyosin 3)
- NDRG1 (N-myc downstream regulated 1)
- GARS1 (glycyl-tRNA synthetase 1)
- VMP1 (vacuole membrane protein 1)
- USP3 (ubiquitin specific peptidase 3)
- MACF1 (microtubule actin crosslinking factor 1)
- ZMYM2 (zinc finger MYM-type containing 2)
- COPA (coat protein complex I subunit alpha)
- RNF145 (ring finger protein 145)
- TOP2A (DNA topoisomerase II alpha)
- PTBP2 (polypyrimidine tract binding protein 2)
- HSPD1 (heat shock protein family D (Hsp60) member 1)
- TXNIP (thioredoxin interacting protein)
- MED13L (mediator complex subunit 13L)
- USP9X (ubiquitin specific peptidase 9 X-linked)
- NEK7 (NIMA related kinase 7)
- HILPDA (hypoxia inducible lipid droplet associated)
- ZNF292 (zinc finger protein 292)
- EGLN1 (egl-9 family hypoxia inducible factor 1)
- NPEPPS (aminopeptidase puromycin sensitive)
- KTN1 (kinectin 1)
- FHIP1A (FHF complex subunit HOOK interacting protein 1A)
- GPRC5A (G protein-coupled receptor class C group 5 member A)
- WDR45B (WD repeat domain 45B)
- CDC73 (cell division cycle 73)
- UBE2D3 (ubiquitin conjugating enzyme E2 D3)
- BNIP3L (BCL2 interacting protein 3 like)
- EIF3A (eukaryotic translation initiation factor 3 subunit A)
- CALU (calumenin)
- PKM (pyruvate kinase M1/2)
- EIF4A2 (eukaryotic translation initiation factor 4A2)
- CCNL1 (cyclin L1)
- RPLP0 (ribosomal protein lateral stalk subunit P0)
- RLF (RLF zinc finger)
- BRWD1 (bromodomain and WD repeat domain containing 1)
- KMT2E (lysine methyltransferase 2E (inactive))
- ARRDC3 (arrestin domain containing 3)
- CPOX (coproporphyrinogen oxidase)
- CENPF (centromere protein F)
- DIAPH1 (diaphanous related formin 1)
- KDM3A (lysine demethylase 3A)
- EIF4G1 (eukaryotic translation initiation factor 4 gamma 1)
- FAR1 (fatty acyl-CoA reductase 1)
- TOP2B (DNA topoisomerase II beta)

Decreased expression (100):
IMMP2L, FHIT, HMGA2, RAD51B, VCL, IER3, FRAS1, LAMA4, EXOC4, GPC5, CCSER1, EGR1, FLOT1, RCOR1, HSP90AA1, SLCO1B3-SLCO1B7, MPRIP, SGPP2, RPS24, SYNE2, CMIP, RPL35A, CUX1, RPL34, MAML3,
CREB5, PPP3CA, RPL31, CDK13, PARD3B, SEPTIN9, EXT1, HDAC4, EIF4G3, EFNB2, CCND1, NTSR1, ANK3, MTHFD1L, WWOX, INTS6, FHL2, ABR, NAALADL2, PHF14, AEBP2, RASAL2, SLC7A1, ZBTB7C, BICD1,
SUPT3H, RPL9, RPL26, HM13, MTAP, GLCCI1, AOPEP, GATAD2A, SCD, RPS17, SMAD3, LGALS12, ARID1B, RRM2, RPLP1, CDHR3, CHRM3, TENM3, RPS25, PCNX4, CRK, ZBTB20, NHSL1, COMMD10, HERC4,
RSU1, GPHN, CCDC138, ERI2, SCMH1, SKAP1, SLC38A2, RABGEF1, IRF2BP2, IQCJ-SCHIP1, PYGL, SLC20A2, TNS3, LSMEM2, SLC7A5, UMAD1, CATSPERB, SEMA4A, PATJ, PMEPA1, DNAJC9, ANKRD17, BCAR3, MAML2, SAMD4A
